CYP2U1
Homo sapiens, CM4AI KOLF21J CRISPRi Gene Perturbation Atlas, Harmonizome

Up-regulated genes (202):
NINL, ANKRD34A, F13B, AGXT2, UNC5CL, CD300LG, HMGB4, SCPPPQ1, GRM2, GPR19, MME, PDF, DRC7, POF1B, CDCP1, ANKS6, MFNG, LAMB4, GLT6D1, BRINP2, MPP7, C22orf31, ACTB, AADACL4, SKA3,
ZNF638, PROK1, ADGRE5, ZC3H11D, ATP4B, TUBA4B, BCL2A1, CPO, LOX, BMP6, DNAAF6, TSPAN8, KIF25, SERTM1, NQO2, DGAT2L6, ADAM29, AMDHD1, DUXB, IRGM, BCL2L2, ANXA1, SPINT3, SLC2A3, HCST,
STMP1, JKAMP, CXCL1, PCDHGB3, C16orf78, HES3, THSD1, FAM161A, HAPLN4, ALPG, NCF1, SLC15A5, ZNF773, CA5A, LAPTM5, SAT2, LARP4B, MED18, CCDC92, PTH2, HLA-DMB, TEX38, ZSCAN30, WFIKKN2, TMEM236,
GPA33, KCNJ9, CCDC126, PGBDF, GJC2, SMARCC1, YY2, QKI, TMCO4, RPH3A, CCDC152, LGSN, PAM16, MT1A, FNDC7, SULT6B1, HPR, KLHL33, HAVCR1, FOXG1, ELOC, IRX4, CIMAP1D, ADRA1B, TEX53,
PLA2G1B, BTBD2, GIPC3, GAPDHS, PEAK3, SRSF1, DRD4, DRC4, TMPRSS4, ASB17, NLGN1, HBA1, C1orf162, LRRCC1, ALDH5A1, MROH5, LPIN1, FYB1, TM4SF20, DERPC, TEX12, GHDC, DLK1, BIRC3, MGAT4D,
LBX1, NPC1L1, PCDHGA2, NTSR1, SLC22A24, ST6GALNAC4, PIK3CA, LIX1, CSTL1, CLEC4D, MEPE, IL6, HTR2A, HMX1, FAM240C, PGAM2, OGN, C8orf48, COPZ2, C2CD4D, PCDHGA7, CYP27B1, IFT27, TBC1D10C, CD19,
ZYG11B, UTS2B, EFCAB12, EXTL1, DNAH8, CAPN9, SPEF1, CYP4B1, HHATL, PTPRC, ADCY3, BTG4, CCDC184, ABCD2, GPR12, SLC9C2, PSTPIP1, RBM24, CLXN, SIPA1L1, IP6K3, SRD5A2, IL5RA, OSTN, DAPL1,
C8orf74, DRD1, F2, P2RY6, GLIPR1L2, FAM131C, HES5, SPOCK2, TAS2R13, DUSP8, TEX29, CLDN23, NTRK2, ANGEL2, PSMD9, FAM9B, H2BK1, OR10AG1, FAM222A, SLITRK1, AGK, GOLGA8Q, TOGARAM2, RXFP1, CDKL4,
PLGLB1, EXOC3L1
